Set: Mouse neocortex 5 months vs 30 months GSE11291 aging:204
Species: Mus musculus
Database: Enrichr library Aging Perturbations from GEO
Study: GSE11291
Set type: genes differentially expressed between older and younger samples
Resource: http://www.ncbi.nlm.nih.gov/geo/

Up-regulated or higher (277):
Lyz2 Dynlt1a Akr1a1 Snhg8 Rps25 Rps15 Myoz2 Rasgrf1 Gm16374 Rpl32 Rpl7a Rpl27a Atp5me Acyp2 Prnp Rpl36a Lyz1 Rps23 Akr1b1 Gm12191 Rps28 Cox7a1 Pfkm Eef1g Ctss
Rplp0 Atp5pd Gm5526 Gstm1 Mbp Hspd1 B230337E12Rik Rpl3 Myom1 Tuba1b P4hb Ctsz Ankrd2 Plp1 Gm10221 Aldoa Krt10 Rpl13 Ighm Arglu1 Ndufv3 Pcna Gm4076 Rpl26 Hexb
LOC100044627 C1qc Rplp2 Rhob Anxa5 Fkbp8 Uba52 Uqcrb Fabp4 Rpl38 Gm10335 Ifi27 Ndufb10 Dynlrb1 Selenop Rpl22l1 Tnnc2 Rps29 Rpl28 Plekhb1 Rpl18a Cox7a2 Rpl39 Rpl37a Serpine2
Fau Pdha1 Vdac2 Cox5b Rpl27 Cox6a2 Mgst1 Myl12a Apod Rpl35a Aldh1a1 Rpl6 Mid1ip1 Rpl36 Gfap Rps11 Ldb3 Atp5pf Rps27rt Smdt1 Gm10269 Phlpp1 Snx17 Ech1 Myl1
Rps7 Elmod1 Rplp1 Rps21 Tceal9 Elovl5 Cyc1 Vim Tmem181b-ps Caly Qdpr Rps18-ps6 Ccndbp1 Cox8b Rps4x Atp1b3 Pgrmc1 Ermn Aco2 Atp5mj Cd9 Hspb1 Mobp Ctxn3 Necab2
Fasn G0s2 Itm2b Plpp3 Acadm Rpl9 Ifitm3 Ckm Tmem176b Scd1 Rps3a1 Slc25a3 Atp5f1a Pisd-ps1 Cox4i1 Pacsin2 Cox6b1 Psmb7 Rps27a Sdhb Pvalb Lmcd1 Sparc Lamp1 Ndufa7
Htr2c Uqcrh Unc80 Myh7 Tkt Cox6a1 Gng5 Mrpl23 Rpl10a Zranb2 Hspb6 Ctnnb1 Pdlim3 Atp2a1 Tprg1l Olig1 Luc7l3 Rps9 Lgals1 Nmrk2 Akap11 Cryab Zcchc12 Aspa Etfb
Hint1 Rps26 Rps10 Eno3 Igkj1 Snrnp27 Cd81 Ndufa13 Apoe Myh2 H3f3b Rpl4 Npm1 Rps5 Actn2 Got1 Mb Rpl17-ps10 Vps28 Myl2 Iscu Rnaset2a Rpl23 Atp5f1c Ndufa5
Scg2 Eef1a1 Clu Chchd2 Ndufb3 Gprasp2 Spp1 Npc2 Myl3 Cacng1 Tmem230 Gm14419 Ndufa8 Myot GM19558 Bex1 Tyrobp Zic1 Col6a1 Amy1 Penk Tnnt1 Rps17 Psmd14 Csrp3
Atp5mc3 Dner Smpx Coxfa4 Cilp Trf Gad1 Rps19 C4b Rpl12 Adipoq Prdx3 Rps6-ps4 Rpl23a Csrp1 Rpl19 Tmbim6 Cadps H2bc13 Mylpf Rps27l Asah1 B2m Eif3f Des
Ndufs5 Gpx4 Ca2 Appl2 Dbi Calb2 Ndufb11 LOC630855 Crip1 Tmem181c-ps Mt3 Rps16-ps2 Ptgds Acta1 Nnat Ntsr2 Scd2 Ndufb9 Actg1 Rpl10 Rpl13a Cpne2 Rraga C1qa Mybpc2
Pcdhb9 Ppa1

Down-regulated or lower (323):
2310002L09Rik, 3000002C10Rik, Abra, Actb, Actn3, Actn4, Adcy1, Adgrb2, Adss1, Agl, Aimp2, Amd1, Ampd1, Anapc5, Ankrd23, Apbb1, Aqp1, Art1, Asb15, Asb2, Asb5, Atl2, Atp1a1, Atp5f1b, Atp5f1d,
Atp5f1e, Atp5pb, Basp1, Bbln, BC094435, Bcl6, Bsg, Btbd10, C330006P03Rik, Hpca, Cacna1s, Cacnb3, Cadm4, Calm1, Camk1g, Camk2a, Camk2g, Camk2n1, Camkv, Cap2, Capza2, Capzb, Carnmt1, Casq1, Cbfb,
Ccl27al, Ccl27b, Ccn2, Ccng1, Cd24a, Cebpb, Cep20, Chac1, Chgb, Chrac1, Cish, Cited2, Cnbp, Cplx2, Cpt1b, Csde1, Ctxn1, Cx3cl1, Dcn, Dctn2, Ddit4l, Dhrs7c, Dnajb5, Drap1, Dusp14,
Eef1a2, Egr1, Egr3, Ei24, Eid1, Eif4g1, Eif5a, Enc1, Eno2, Ephx4, Erdr1x, Ero1a, Fam131a, Fam81a, Fastk, Fbxl16, Fbxo32, Fitm1, Fkbp3, Fsd2, Gapdh, Gde1, Gm12481, GM19420, Gm2606,
Gm2710, Gm6788, Gmpr, Gpam, Gpc1, Gpcpd1, Gpd1, Gpd2, Gpm6a, Gpt2, Gsn, H1f2, Hacd1, Hbb-b1, Hipk3, Hivep2, Hjv, Homer1, Hpcal4, Hsp90ab1, Hspa5, Idh3g, Igfbp5, Iqschfp, Irs1,
Isca1, Itm2a, Ivns1abp, Jph1, Jph2, Kcna7, Kctd17, Kif5a, Klf9, Klhdc3, Klhl41, Lamp5, Lgalsl, Lingo1, Lynx1, Lzts3, Maf, Map1lc3a, Map7d1, Mapkapk2, Mast3, Mat2a, Mef2c, Mlf1, Mlf2,
Mpc1, Pfn2, Mrfap1, Msrb3, Myadm, Myh4, Mylk2, Mylk4, Naa50, Ncald, Ndrg3, Ndufc1, Ndufs6, Neat1, Nedd8, Neurod6, Nfe2l1, Nfix, Nipsnap2, Arc, Nptn, Nptx1, Npy, Nr4a1, Nrap,
Nrep, Nrgn, Nrn1, Nrsn1, Nuak1, Nudt3, Nudt4, Obscn, Oip5os1, Olfm1, Osbpl1a, Otud1, Oxct1, Pabpc4, Paip2, Park7, Pde4dip, Pdk2, Pdk4, Pdlim7, Pdp1, Pfkfb3, Pfn1, Pgk1, Pgm2,
Pgm2l1, Phka1, Phkb, Phkg1, Pin1, Pink1, Pitpna, Pkia, Pkm, Plec, Plpp7, Ppme1, Ppp1ca, Ppp1cb, Ppp3ca, Ppp3r1, Prkaa2, Prkab2, Prxl2b, Psma4, Psmd8, Rab10, Rab3a, Rab6a, Rab6b,
Rabac1, Rcan1, Retreg1, Rgs4, Rgs7bp, Rheb, Rilpl1, Cck, Rnf11, Rph3a, Rpl3l, Rps20, Rsrp1, Rtn2, Rtn3, Rtn4, Ryr1, Sar1b, Scg5, Scn1b, Scn4a, Sdhc, Selenow, Septin5, Sgk1,
Shisa2, Skp1, Slc17a7, Slc25a11, Slc2a4, Slc30a3, Slc37a4, Smco1, Smox, Smr2, Smtnl2, Snhg6, Snrpd2, Sparcl1, Spop, Sptbn2, Sqstm1, Srl, Stac3, Stat5b, Stmn2, Stmn3, Strn4, Stt3b, Stx1a,
Stxbp1, Svs4, Syn1, Synm, Tcap, Tfrc, Thbs4, Tle5, Tma7, Tmem126a, Tmem132a, Tmem147, Tmem178, Tmem38a, Tnni1, Tnni2, Tob1, Tpi1, Trim54, Trim63, Tsc22d3, Tspan7, Ttc9b, Ttr, Twf2,
Txlnb, Txnip, Ubald2, Ubc, Ube2b, Ube2d1, Ubl3, Ucp3, Uqcc2, Vapa, Vegfb, Vgf, Vgll2, Vip, Vldlr, Vxn, Xbp1, Ybx3, Ypel3, Ywhah, Zbtb18, Zfand5, Zfp106
